Menadione_NCI-H596
Homo sapiens, Harmonizome dataset Tahoe Therapeutics Tahoe 100M Perturbation Atlas

Menadione perturbation in NCI-H596 cell line (Tahoe Therapeutics)

Set type: drug perturbation
Association: gene-drug perturbation associations by differential expression of gene following drug perturbation
Measurement: gene expression by RNA-seq

Increased expression (83):
- ERRFI1 (ERBB receptor feedback inhibitor 1)
- PRKG1 (protein kinase cGMP-dependent 1)
- NAALADL2 (N-acetylated alpha-linked acidic dipeptidase like 2)
- PTMA (prothymosin alpha)
- ERO1A (endoplasmic reticulum oxidoreductase 1 alpha)
- PTK2 (protein tyrosine kinase 2)
- TMEM87A (transmembrane protein 87A)
- HSPA5 (heat shock protein family A (Hsp70) member 5)
- HNRNPC (heterogeneous nuclear ribonucleoprotein C)
- CXCL8 (C-X-C motif chemokine ligand 8)
- ZNF148 (zinc finger protein 148)
- LRBA (LPS responsive beige-like anchor protein)
- UBA6 (ubiquitin like modifier activating enzyme 6)
- AKAP12 (A-kinase anchoring protein 12)
- TMEM165 (transmembrane protein 165)
- EPS8 (EGFR pathway substrate 8, signaling adaptor)
- SUCO (SUN domain containing ossification factor)
- TEAD1 (TEA domain transcription factor 1)
- TM9SF3 (transmembrane 9 superfamily member 3)
- PTPN14 (protein tyrosine phosphatase non-receptor type 14)
- KMT2C (lysine methyltransferase 2C)
- PTEN (phosphatase and tensin homolog)
- ZSWIM6 (zinc finger SWIM-type containing 6)
- RERE (arginine-glutamic acid dipeptide repeats)
- DLG1 (discs large MAGUK scaffold protein 1)
- VMP1 (vacuole membrane protein 1)
- VCL (vinculin)
- ANKRD12 (ankyrin repeat domain 12)
- ZFAND3 (zinc finger AN1-type containing 3)
- TRA2A (transformer 2 alpha homolog)
- ITGB1 (integrin subunit beta 1)
- RBM25 (RNA binding motif protein 25)
- B2M (beta-2-microglobulin)
- P4HB (prolyl 4-hydroxylase subunit beta)
- BRWD1 (bromodomain and WD repeat domain containing 1)
- EGLN1 (egl-9 family hypoxia inducible factor 1)
- LPP (LIM domain containing preferred translocation partner in lipoma)
- ASAP1 (ArfGAP with SH3 domain, ankyrin repeat and PH domain 1)
- HSP90AB1 (heat shock protein 90 alpha family class B member 1)
- KDM4C (lysine demethylase 4C)
- ANKRD11 (ankyrin repeat domain 11)
- NUP58 (nucleoporin 58)
- DSCAM (DS cell adhesion molecule)
- HNRNPA2B1 (heterogeneous nuclear ribonucleoprotein A2/B1)
- MT2A (metallothionein 2A)
- GBE1 (1,4-alpha-glucan branching enzyme 1)
- RTN4 (reticulon 4)
- ACTN4 (actinin alpha 4)
- CTNNA1 (catenin alpha 1)
- PDE4D (phosphodiesterase 4D)
- ZC3H11A (zinc finger CCCH-type containing 11A)
- FTL (ferritin light chain)
- NR4A2 (nuclear receptor subfamily 4 group A member 2)
- PJA2 (praja ring finger ubiquitin ligase 2)
- EIF1 (eukaryotic translation initiation factor 1)
- XPO1 (exportin 1)
- AKAP9 (A-kinase anchoring protein 9)
- PRRC2C (proline rich coiled-coil 2C)
- EGR1 (early growth response 1)
- RBM39 (RNA binding motif protein 39)
- CALR (calreticulin)
- SMYD3 (SET and MYND domain containing 3)
- BIRC6 (baculoviral IAP repeat containing 6)
- SPAG9 (sperm associated antigen 9)
- SQSTM1 (sequestosome 1)
- NPM1 (nucleophosmin 1)
- YME1L1 (YME1 like 1 ATPase)
- TRIO (trio Rho guanine nucleotide exchange factor)
- PRKCA (protein kinase C alpha)
- PABPC1 (poly(A) binding protein cytoplasmic 1)
- ZBTB20 (zinc finger and BTB domain containing 20)
- HIVEP2 (HIVEP zinc finger 2)
- UBE2D3 (ubiquitin conjugating enzyme E2 D3)
- NFKBIA (NFKB inhibitor alpha)
- JMJD1C (jumonji domain containing 1C)
- DCBLD2 (discoidin, CUB and LCCL domain containing 2)
- RPL37 (ribosomal protein L37)
- RPS3 (ribosomal protein S3)
- HMGA2 (high mobility group AT-hook 2)
- VIM (vimentin)
- RPLP1 (ribosomal protein lateral stalk subunit P1)
- IGF2BP2 (insulin like growth factor 2 mRNA binding protein 2)
- ACTG1 (actin gamma 1)

Decreased expression (47):
- CD55 (CD55 molecule (Cromer blood group))
- PDE10A (phosphodiesterase 10A)
- PSD3 (pleckstrin and Sec7 domain containing 3)
- EFNA5 (ephrin A5)
- EXT1 (exostosin glycosyltransferase 1)
- AGAP1 (ArfGAP with GTPase domain, ankyrin repeat and PH domain 1)
- MYCBP2 (MYC binding protein 2)
- FN1 (fibronectin 1)
- ASPH (aspartate beta-hydroxylase)
- HDLBP (high density lipoprotein binding protein)
- ROBO2 (roundabout guidance receptor 2)
- IMMP2L (inner mitochondrial membrane peptidase subunit 2)
- ZNF292 (zinc finger protein 292)
- RPS6 (ribosomal protein S6)
- HSP90AA1 (heat shock protein 90 alpha family class A member 1)
- TPT1 (tumor protein, translationally-controlled 1)
- RPL23 (ribosomal protein L23)
- KMT2E (lysine methyltransferase 2E (inactive))
- FNDC3B (fibronectin type III domain containing 3B)
- NF1 (neurofibromin 1)
- NDRG1 (N-myc downstream regulated 1)
- GAPDH (glyceraldehyde-3-phosphate dehydrogenase)
- ZMYND8 (zinc finger MYND-type containing 8)
- NIPBL (NIPBL cohesin loading factor)
- RPL26 (ribosomal protein L26)
- POTEF (POTE ankyrin domain family member F)
- RPS12 (ribosomal protein S12)
- MGAT5 (alpha-1,6-mannosylglycoprotein 6-beta-N-acetylglucosaminyltransferase)
- GOLGA4 (golgin A4)
- RBPJ (recombination signal binding protein for immunoglobulin kappa J region)
- USP34 (ubiquitin specific peptidase 34)
- NFAT5 (nuclear factor of activated T cells 5)
- TPM4 (tropomyosin 4)
- SLC38A1 (solute carrier family 38 member 1)
- DNAJC5 (DnaJ heat shock protein family (Hsp40) member C5)
- YWHAZ (tyrosine 3-monooxygenase/tryptophan 5-monooxygenase activation protein zeta)
- MYO1E (myosin IE)
- IGF2 (insulin like growth factor 2)
- HSPD1 (heat shock protein family D (Hsp60) member 1)
- HSP90B1 (heat shock protein 90 beta family member 1)
- RICTOR (RPTOR independent companion of MTOR complex 2)
- ZNF638 (zinc finger protein 638)
- IGFBP3 (insulin like growth factor binding protein 3)
- LOC102724023 (glutamine amidotransferase class 1 domain containing 3B)
- TMSB10 (thymosin beta 10)
- MKLN1 (muskelin 1)
- JUN (Jun proto-oncogene, AP-1 transcription factor subunit)
